Gene list: MGS525 Human male vast lat after 12wk exercise old age84y v young age21y GSE28422
Species: Homo sapiens
Database: Enrichr library SysMyo Muscle Gene Sets
Study: GSE28422
Set type: genes differentially expressed in disease samples or models against controls
Resource: http://sys-myo.rhcloud.com/

Up-regulated or higher (72):
- ABLIM2 (actin binding LIM protein family member 2)
- ANGPT2 (angiopoietin 2)
- ARRDC4 (arrestin domain containing 4)
- ASS1 (argininosuccinate synthase 1)
- ATP8B4 (ATPase phospholipid transporting 8B4 (putative))
- CABYR (calcium binding tyrosine phosphorylation regulated)
- CDC42EP3 (CDC42 effector protein 3)
- CDKN1A (cyclin dependent kinase inhibitor 1A)
- CEBPB (CCAAT enhancer binding protein beta)
- CELF2 (CUGBP Elav-like family member 2)
- CFAP61 (cilia and flagella associated protein 61)
- CHAD (chondroadherin)
- CHAF1B (chromatin assembly factor 1 subunit B)
- CPXM2 (carboxypeptidase X, M14 family member 2)
- DCLK1 (doublecortin like kinase 1)
- DDIT4 (DNA damage inducible transcript 4)
- EFCAB7 (EF-hand calcium binding domain 7)
- ENC1 (ectodermal-neural cortex 1)
- EPB41L3 (erythrocyte membrane protein band 4.1 like 3)
- ERBIN (erbb2 interacting protein)
- FAM174B (family with sequence similarity 174 member B)
- FHL5 (four and a half LIM domains 5)
- FST (follistatin)
- GAS6-AS1 (GAS6 antisense RNA 1)
- GDA (guanine deaminase)
- GPR27 (G protein-coupled receptor 27)
- GREB1L (GREB1 like retinoic acid receptor coactivator)
- GTF2H5 (general transcription factor IIH subunit 5)
- HDAC4 (histone deacetylase 4)
- IP6K3 (inositol hexakisphosphate kinase 3)
- KCNJ16 (potassium inwardly rectifying channel subfamily J member 16)
- KCNQ5 (potassium voltage-gated channel subfamily Q member 5)
- KLF13 (KLF transcription factor 13)
- KLF9 (KLF transcription factor 9)
- KRT86 (keratin 86)
- LMO3 (LIM domain only 3)
- LOXL4 (lysyl oxidase like 4)
- LRRC1 (leucine rich repeat containing 1)
- LRRK2 (leucine rich repeat kinase 2)
- LYVE1 (lymphatic vessel endothelial hyaluronan receptor 1)
- MAN2A1 (mannosidase alpha class 2A member 1)
- MPZL2 (myelin protein zero like 2)
- MS4A4A (membrane spanning 4-domains A4A)
- MTR (5-methyltetrahydrofolate-homocysteine methyltransferase)
- MYH8 (myosin heavy chain 8)
- NAPRT (nicotinate phosphoribosyltransferase)
- NNMT (nicotinamide N-methyltransferase)
- NT5C2 (5'-nucleotidase, cytosolic II)
- PCDH9 (protocadherin 9)
- PLAG1 (PLAG1 zinc finger)
- PLEKHF1 (pleckstrin homology and FYVE domain containing 1)
- PNMA8A (PNMA family member 8A)
- POSTN (periostin)
- PRKAG2-AS1 (PRKAG2 antisense RNA 1)
- RADX (RPA1 related single stranded DNA binding protein, X-linked)
- RP11-111E14.1
- RP11-386M24.6
- RP11-767I20.1
- SKAP2 (src kinase associated phosphoprotein 2)
- SLC16A6 (solute carrier family 16 member 6)
- SLC25A36 (solute carrier family 25 member 36)
- SLC7A2 (solute carrier family 7 member 2)
- SLC7A6 (solute carrier family 7 member 6)
- SLC7A6OS (solute carrier family 7 member 6 opposite strand)
- SLIT2 (slit guidance ligand 2)
- SMARCD2 (SWI/SNF related BAF chromatin remodeling complex subunit D2)
- SPATA18 (spermatogenesis associated 18)
- TMEM176B (transmembrane protein 176B)
- UNC13C (unc-13 homolog C)
- VSNL1 (visinin like 1)
- ZFP36 (ZFP36 zinc finger CCCH-type)
- ZNF469 (zinc finger protein 469)
